Gene set: HIV - Human immunodeficiency virus infection C0019693 human GSE2171 sample 40
Species: Homo sapiens
Database: Enrichr library Disease Perturbations from GEO
Study: GSE2171
Set type: genes differentially expressed in disease samples or models against controls
Resource: http://www.ncbi.nlm.nih.gov/geo/

Up-regulated or higher (374):
ACTB, ACTG1, ACTR2, ADAR, ADD3, ADGRG1, ADSL, ALDOA, ANP32A, ANXA2, ANXA6, AP3S1, APMAP, ARFGAP2, ARHGDIB, ARL6IP5, ARPC1B, ARPC3, ARPC5L, ARPP19, ATP5F1A, ATP5MC2, ATP5PO, ATP6V0E1, ATXN10,
B2M, BIN2, BTF3, CALM1, CAMLG, CAP1, CAPN2, CAPZA1, CARS1, CASP8, CBX3, CCL3, CCL4, CCL5, CCND3, CCNI, CCNL1, CD160, CD2, CD27, CD3D, CD3E, CD47, CD52, CD6,
CD63, CD81, CD8A, CD99, CDC25B, CDK11A, CELF2, CFL1, CHCHD2, CHFR, CIB1, CIRBP, CNOT7, CORO1A, COX5A, COX6A1, COX6C, COX7A2, COXFA4, CRIP1, CSDE1, CST7, CTDSP2, CTSW, CUL3,
CX3CR1, CXCL2, CXCL8, CYBA, DAD1, DBI, DDOST, DDX18, DDX5, DICER1, DRG1, DSTN, EEF1A1, EGR1, EIF1, EIF3D, EIF3F, EIF3K, EIF4G2, EIF4H, EMP3, ENO1, ENSA, ERH, FAM117A,
FAU, FBXO7, FKBP11, FLOT2, FYN, GDI2, GGA1, GLRX, GMFG, GNLY, GOLGA7, GSTK1, GTF3A, GZMA, GZMB, H2AZ1, H3P6, HBA1, HBB, HCLS1, HDAC1, HECA, HINT1, HLA-A, HLA-B,
HLA-DPB1, HLA-E, HLA-G, HMGB1, HMGN1, HMGN2, HMGN4, HNRNPA1, HNRNPH1, HNRNPK, HNRNPM, HNRNPR, HSD17B10, HSP90B1, ICAM3, ID2, IDH2, IER2, IFI27, IFI44, IFITM1, IFITM2, IFITM3, IL1B, IL2RG,
IL32, ISG15, ISG20, ITGAL, ITGB2, ITGB7, JCHAIN, JTB, KARS1, KCMF1, KIF5B, KLF10, KLRD1, KLRG1, KLRK1, LAMP1, LAP3, LASP1, LBR, LCK, LDHA, LDHB, LGALS1, LIPA, LMO2,
LOC100507328, LTB, LUC7L3, LY6E, MACF1, MAL, MAT2B, MATR3, MBD2, MKRN1, MSL3, MT1H, MT1X, MT2A, MX1, MXRA7, MYL6, NACA, NDUFA1, NDUFA9, NDUFAB1, NDUFB4, NDUFB8, NDUFC2, NDUFS3,
NDUFS5, NDUFV2, NFKBIA, NIBAN1, NKG7, NOMO2, NOP53, NPM1, NUCLEOLIN, OAS3, OPHN1, PARK7, PEBP1, PFDN5, PFN1, PGAM1, PHB2, PLAAT4, POLR2B, PPIA, PPIB, PPP1CA, PPP1CC, PPP2R5C, PRF1,
PRKCB, PRKCH, PRR13, PSIP1, PSMA4, PSMB1, PSMB3, PSMB4, PSMB8, PSMB9, PSMC1, PSMC2, PSMD4, PSME1, PSME2, PTP4A2, PTPRC, PTPRCAP, PTTG1, RAB29, RAB5IF, RABAC1, RAC1, RAP1A, RAP2A,
RASGRP1, RBBP6, RBL2, RBM39, RHOA, RNF139, RNPS1, RO60, RPL10A, RPL14, RPL15, RPL17, RPL21, RPL22, RPL23, RPL23A, RPL27A, RPL28, RPL34, RPL36A, RPL36AL, RPL38, RPL39, RPL41, RPL5,
RPL6, RPL7, RPLP0, RPS15, RPS15A, RPS17, RPS18, RPS19, RPS23, RPS25, RPS26, RPS27, RPS27A, RPS27L, RPS3, RPS4X, RPS4Y1, RPS7, RPS8, RUNX3, S100A10, S100A4, S100A8, S100A9, SCO2,
SCP2, SEC61B, SEC61G, SEPTIN7, SEPTIN9, SET, SF3B1, SFPQ, SH3BGRL3, SKAP1, SKP1, SLC25A3, SLC38A1, SMARCE1, SNRPB2, SNRPD2, SNRPE, SOD1, SPNS1, SRP14, SRP9, SRRT, SRSF6, SSBP1, SSR2,
SSR4, STARD7, STAT4, STK38, STRAP, SUB1, SUMO3, TAF10, TAPBP, TAX1BP1, TIMM8B, TLE5, TM9SF2, TMED2, TMEM258, TMEM59, TMSB10, TNFAIP3, TNFSF10, TNPO1, TOMM20, TRAM1, TUBB, TXN, TXNIP,
TXNL4A, TYMP, UBA1, UBE2D3, UBE2L3, UBE2L6, UBP1, UCP2, UGP2, UQCR10, UQCR11, UQCRFS1, UQCRH, VDAC3, VIM, VPS51, VTI1B, WARS1, XRCC5, XRCC6, YBX1, YWHAB, YWHAQ, ZMYND11

Down-regulated or lower (226):
ACSL1, ACTN1, ADA2, ALOX5, AMPD2, ANXA1, APLP2, AQP9, ARF4, ATF3, ATP6V0C, ATP6V1E1, BAG3, BASP1, BCL2A1, BCL6, BEX3, BHLHE40, BTG1, C3AR1, C5AR1, CCNH, CCR1, CD14, CD37,
CD55, CD74, CD83, CD93, CDKN1A, CDKN1B, CEBPB, CEBPD, CFD, COTL1, CREM, CSF3R, CST3, CSTA, CTSB, CTSS, CXCR4, CYBB, CYTIP, DNAJA1, DNAJB1, DUSP1, DUSP6, EEF1B2, EEF2,
EIF4A1, EIF4A2, EVI2A, F13A1, FCER1G, FCGRT, FCMR, FCN1, FGL2, FOS, FOSL2, FPR1, FTH1, FXYD5, G0S2, GADD45B, GLUL, GPR183, GPX1, GSTO1, H1-10, H1-2, H2AC18, H2AC6, H3-3B,
HBEGF, HCAR3, HCK, HIF1A, HK2, HLA-DMB, HLA-DRA, HLA-DRB1, HLA-DRB3, HLA-DRB4, HMOX1, HPSE, HSD17B11, HSP90AA1, HSP90AB1, HSPA1B, HSPA6, HSPA8, HSPB1, HSPD1, HSPE1, HSPH1, ICAM2, IER3, IFI30,
IFNGR1, IFNGR2, IL7R, INPP5D, IRF8, ITM2B, JUNB, JUND, KLF2, KLF4, KLRB1, LAPTM5, LAT2, LGALS2, LILRA6, LRRFIP1, LTA4H, LY86, MAFB, MMD, MS4A6A, MYD88, NAMPT, NCF2, NDEL1,
NDRG1, NDUFB1, NFE2L2, NFIL3, NINJ1, NPC2, NRGN, OAZ1, ODC1, OSM, PABPC1, PABPC3, PDE4B, PECAM1, PER1, PF4, PFKFB3, PICALM, PLAUR, PLIN2, PLK3, PLP2, PLSCR1, PNP, PPBP,
PPIF, PPP1R15A, PSAP, PTGES3, RACK1, RGS1, RGS2, RHOB, RNASE6, RNF130, RPL10, RPL13, RPL13A, RPL18, RPL19, RPL27, RPL29, RPL30, RPL32, RPL37A, RPL8, RPL9, RPLP1, RPLP2, RPS10,
RPS11, RPS12, RPS14, RPS21, RPS28, RPS29, RPS3A, RPS5, RPS6, RPS9, S100A11, S100A12, SAMSN1, SAT1, SDCBP, SELL, SERP1, SERPINA1, SGK1, SLA, SLC16A3, SLC2A3, SLC38A2, SPARC, SPI1,
SRGN, SRSF5, STK17B, TAGLN2, TGFBI, THBD, THEMIS2, TIMP1, TKT, TNFAIP2, TNFRSF1B, TPT1, TREM1, TSPYL2, TUBA1A, TYROBP, UPP1, VCAN, VEGFA, VNN2, WDR1, ZFAND5, ZFP36, ZFP36L1, ZFP36L2,
ZNF331
